Organism: Homo sapiens
Source: CM4AI KOLF21J CRISPRi Gene Perturbation Atlas, Harmonizome

Up-regulated genes (279):
ACE2, ACOT1, ACTR3C, ADGB, ADRB2, AGK, ALG10B, AMER2, AMER3, AMN, AMOT, AMZ1, ANGEL1, ANKRD20A1, ANKRD33, ANKRD53, APLNR, APOM, AQP5, ASB5, ASTN2, ATP13A5, ATP2B3, ATP6V1D, AWAT1,
B3GNT9, BRDT, BTLA, C17orf113, C19orf18, C20orf204, C2orf66, C8orf76, CACNG1, CASP4, CCDC121, CCDC178, CCDC87, CCDC91, CCR4, CD274, CD300LG, CDH12, CEACAM20, CEP295NL, CFAP47, CHRD, CIB3, CIMAP1B, CLEC1A,
COG8, COL3A1, COL7A1, CPSF4L, CRH, CRYBB2, CXCL16, CYSRT1, DES, DGKZ, DKK1, DKK2, DNMBP, DRD2, DST, DUSP29, EFCAB3, EML2, ENTPD8, EZHIP, F11R, FAM107B, FAM151A, FAM167B, FAM209B,
FAM3D, FAM86B2, FAM9B, FMO1, FNBP1, FNDC8, FOLR2, FPR2, GABRR3, GAL3ST2, GBP4, GCSAM, GDF3, GFI1, GIPC3, GOLGA6B, GPD1, GPN3, GPR149, GPR22, GPR55, GRIA4, H4C13, HAPSTR2, HBA2,
HBZ, HCRTR2, HES3, HIGD1B, HLX, HP, HPX, HRG, HTR1A, HTR1E, IBTK, IL17D, IL17REL, IL9R, ITGAX, IZUMO3, KCNA6, KCNA7, KCND3, KCNE4, KLHL24, KLK13, KRABD1, LAGE3, LEF1,
LGALS2, LGALS7B, LGR5, LINC02798, LOC112694756, LOC124903233, LOC124906010, LOC128125816, LRRC31, LTBP2, LVRN, MAGEB17, MCL1, MCTP2, MED4, MED8, MEIS1, MLLT6, MLNR, MMP10, MMP3, MS4A13, MTTP, MUC13, MUC6,
MYOCOS, MYOT, NADK, NDP, NETO1, NHLH1, NMUR2, NSG2, NTRK2, NUTM2A, NUTM2B, NYX, OR10A2, OR13G1, OR2J2, OR3A1, OR52H1, OR56A3, OR5H2, ORM2, OSGIN1, OTOA, OXCT2, P2RX2, PABPC1L2B,
PAPOLB, PAX3, PCDHA9, PCDHGB4, PEAR1, PGAM4, PHKG2, PIK3C2G, PIK3CG, PLA2G10, PLD5, PLEKHM1, PLIN4, PLK2, PODN, POLH, POMGNT2, POU3F2, POU3F4, PPFIA2, PRB2, PROK1, PRRT4, PRSS53, PTGER2,
PTGIR, PTH, PVRIG, PXDC1, PYGB, RAB7B, RAMP3, RBM24, RHEX, RIMBP3C, RIN1, RNF112, RNF181, ROGDI, RPL36A, RTP1, SAA2, SCRG1, SDSL, SELENOO, SELP, SGPP2, SH2D1B, SH3BP4, SIX1,
SLC35D3, SMLR1, SMPX, SPACDR, SPDYA, SPINK4, SPINT3, SPMIP3, SPON1, SSX1, SUN3, SUPT16H, SYNE3, TARM1, TBC1D2B, TBC1D3I, TBC1D3L, TCEAL3, TEN1, TFEB, TGM2, THBD, TIMD4, TMC2, TMEM160,
TMEM204, TMEM215, TMPRSS12, TMPRSS4, TRIM50, TSEN15, TTC16, TTLL4, TUBGCP3, TXNDC8, TXNIP, UGGT1, UQCRB, URAD, VAX2, VIT, WNT8B, XKR3, YTHDF3, ZBP1, ZFP92, ZNF18, ZNF24, ZNF319, ZNF396,
ZNF436, ZNF683, ZRANB3, ZXDC

Silenced gene: H3C15
